Organism: Homo sapiens
Source: Enrichr library Sciplex Drug Perturbation Signatures 2025
Set type: genes differentially expressed after treatment with a drug or compound
Resource: https://jaspar.elixir.no/

Up-regulated or higher (499):
ABCC1, ABHD12, ACACA, ACTG1, ACTN4, ACTR2, ACVR1, ADAM10, ADAMTS3, ADARB1, ADD3, AFDN, AFF1, AFG2A, AHCTF1, AKAP9, ANGPT1, ANK1, ANK3, ANXA11, AP2M1, AP2S1, AP3M2, ARHGEF12, ARRB1,
ASPH, ASXL2, ATP11B, ATP1A4, ATP6V1D, ATXN2L, BCR, BDP1, BIRC6, BMP2K, BRD8, BRIP1, BUB1, CAMKMT, CARM1, CAV2, CBFB, CCDC91, CCSER2, CCT4, CD151, CD2AP, CD46, CD47, CD81,
CDC14A, CDC42BPB, CEP20, CEP350, CHPT1, CHTF8, CKAP5, CLASP1, CLASP2, CMIP, CMSS1, CNOT4, COG4, COMMD1, COX4I1, COX6A1, CPQ, CREB3L2, CRPPA, CSNK1A1, CTTN, CUL3, CUL4A, CUL5, CYTH3,
DBF4, DCP2, DDX6, DIAPH1, DMXL1, DNAJC11, DNAJC5, DNM3, DPP8, DSCAM, DSTYK, E2F3, ECI1, EEF1A1, EEF1D, EFR3A, EHBP1, EIF4B, EIF4E, EIF4G2, EIF5, EMP3, EPB41, EPHB4, EPN2,
ERO1A, ESYT2, EVI5, EXOC6, EZH1, FAM114A1, FAM13A, FAM184A, FBH1, FBRSL1, FBXL18, FBXO16, FBXO42, FHIT, FLNC, FOXP1, FRYL, FTL, FXR1, FYB1, FYCO1, GABRG3, GATAD2A, GDI2, GFOD1,
GMEB1, GNG5, GON4L, GP6, GPAT3, GPATCH2L, GPBP1, GSPT1, GTF2H3, H2AC6, H2AZ1, HACD3, HBG1, HDGF, HDLBP, HECTD1, HELZ, HERC2, HIBCH, HIP1, HIVEP1, HM13, HNRNPD, HNRNPK, HNRNPU,
HOMER2, HS2ST1, HSP90B1, HUWE1, HYCC2, IBTK, ICMT, IDH2, IGF1R, IGF2BP1, IKBKB, INIP, INVS, IQGAP2, IREB2, ITFG1, ITGB1, JARID2, JMJD1C, KAT6A, KAZN, KCNK5, KDELR1, KIAA0319L, KIF21A,
KIF2A, KLHDC10, KLHL18, KLHL24, KLHL27, KMT2A, LARP1, LARS1, LDHA, LEPROT, LGR4, LIMS1, LITAF, LMAN1, LMBR1, LOC112694756, LRIG2, LRP10, LRP1B, LRRC58, LRRC8B, LRRFIP1, LSM8, LSR, LTBP1,
LYN, LYPLA1, MACO1, MAN1A1, MAP3K5, MAP4K4, MARCHF6, MARCHF7, MARK3, MAU2, MAZ, MBD4, MCAM, MCM3AP, MDM4, MED13, MED14, MED27, MFGE8, MFSD11, MGAT5, MICU1, MIDN, MLXIP, MMAB,
MND1, MNT, MORC3, MORF4L2, MTHFD1, MTHFD1L, MTHFR, MTSS2, MUC1, MUSK, MYO9B, N4BP2, NAP1L1, NAV1, NBPF12, NCAM2, NCKAP1, NCOA3, NDUFAB1, NFATC2IP, NGLY1, NIPBL, NME1, NPEPPS, NR2F2,
NRDC, NSD1, NSD3, NSMCE1, NUCB1, NUCKS1, NUDT3, NUP153, NUP160, NUP54, NVL, ORAI2, OSBPL8, P4HA1, P4HB, PABPC1, PAFAH1B2, PAK4, PATL1, PCBP2, PDCD7, PDE11A, PDIA3, PDIA4, PDIA6,
PDLIM5, PDZD8, PFN1, PGK1, PHACTR4, PHAF1, PI4KA, PIEZO1, PIK3CB, PLCL1, PLEC, PLEKHB2, PMEPA1, POLR2L, POLR3B, PPIE, PPIG, PPP1R10, PPP1R12B, PPP1R15B, PPP2R2A, PPP2R5C, PPP4R3B, PRKCB, PROC,
PROS1, PRPF40A, PTBP1, PTGES3, PTP4A3, PTPN1, PTPRA, PTPRB, QSER1, R3HDM1, RAB10, RAB11FIP3, RAB5A, RBBP4, RBBP6, RBM15, REEP5, RHAG, RHOBTB3, RICTOR, RIOK3, RLF, RNASET2, RNF138, RNF38,
RNPS1, ROCK2, RPL15, RPL19, RPL3, RPL32, RPL35A, RPL37, RPL7L1, RPL8, RPLP2, RPN1, RPS11, RPS14, RPS17, RPS2, RPS24, RPS3, RPS5, RPS6KA3, RPS8, RPSA, RRAS2, RSRP1, RUNX1,
SAE1, SAMD4A, SAMD8, SBNO1, SCAF11, SCAND3, SEC24B, SENP2, SENP6, SEPTIN6, SERP1, SESN2, SET, SETD5, SF3B1, SF3B2, SFMBT2, SFTPA2, SH2B3, SHROOM1, SIK3, SIL1, SIN3A, SKP1, SLAIN2,
SLC25A25, SLC25A37, SLC31A1, SLC35F5, SLC38A10, SLC5A3, SLC6A8, SLTM, SMG1, SNRPA1, SORBS1, SORCS1, SORT1, SOS1, SPAG9, SQSTM1, SRGN, SS18L2, SSR3, SSX2IP, ST6GAL1, STEAP1B, STIM1, STK24, STK25,
STRIP2, STX6, STXBP5, SYNGR2, SYNJ1, TAB3, TANK, TAOK3, TET3, TEX10, TEX15, TFRC, THOC2, TLE5, TLK2, TMBIM6, TMCO1, TMED10, TMEM120B, TMEM131, TMEM164, TMEM245, TMEM41A, TMOD3, TMPO,
TMUB1, TNFRSF1A, TNIK, TNPO1, TNRC6B, TOX4, TP53BP1, TPGS2, TPT1, TRA2A, TRAF3, TRAP1, TRIM44, TRIP12, TTLL10, TUFM, TUSC3, U2SURP, UBA52, UBE2D3, UBE2K, UBE2Z, UBE3A, UBE3C, UBN2,
UBR3, UBXN7, UGGT1, UQCRC1, UQCRH, USP21, USP34, USP54, USP8, USP9X, UTP4, VCP, VIM, VPS41, VPS53, VPS72, WAPL, WASL, WDFY2, WDFY3, WDR26, WDR43, WDR70, WNT5B, XKR3,
XPO1, XPR1, XRCC6, XRN1, XRRA1, YTHDF2, YWHAB, YWHAE, ZBTB35, ZC3H13, ZC3HAV1, ZEB1, ZFYVE26, ZFYVE28, ZMYND8, ZNF106, ZNF24, ZNF445, ZNF451, ZNF518A, ZNF623, ZNF638, ZNF652, ZNRF1

Down-regulated or lower (500):
AAK1, AARS1, ABCB7, ABHD5, ABL1, ABL2, ACAP2, ACSM3, ACSS2, ADGRV1, ADIPOR2, ADNP2, ADPGK, AGO3, AHDC1, AHNAK, AK1, AMBRA1, ANAPC10, ANKRD11, ANKRD13C, ANKRD28, ANP32B, ANTXR2, AOPEP,
APOC1, ARFGEF2, ARHGAP15, ARHGAP24, ARHGAP6, ARHGEF3, ARID1A, ARID1B, ARL13B, ARL15, ASPM, ATF7IP2, ATG10, ATP2A2, ATP2C1, ATP6V0A1, ATXN10, AVL9, B4GALT5, BCAT1, BCL2L13, BCL6, BICD1, BLVRB, BMAL2,
BPTF, BRAF, BRCA1, BTAF1, BTBD1, C2CD2, C2CD3, CAB39, CADM2, CAMTA1, CARS2, CBL, CBR4, CCDC138, CCDC14, CD58, CDC25C, CDC42, CDCA2, CDK13, CDK19, CDK8, CEMIP2, CEP170, CEP290,
CEP83, CERT1, CHD8, CHEK2, CHST11, CIAO2A, CISD1, CLIC2, CLINT1, CLIP1, CLIP2, CLNS1A, CNKSR3, CNOT1, CNTNAP2, COASY, COG5, COMT, COPA, COPG1, CORO2A, CPPED1, CSMD1, CSNK2A2, CTBP2,
CTCF, CTDSPL, CTDSPL2, CTNNB1, CTSD, CYRIB, DARS1, DCAF10, DCAF7, DCHS2, DDHD2, DDX1, DDX50, DENND1A, DIDO1, DIP2A, DNAJB6, DNAJC1, DNAJC2, DNAJC7, DNPEP, DST, DTL, DYNC1I2, EFCAB10,
EGFL7, EGLN1, EIF4EBP1, EIF4G3, ELF2, ELOF1, ELOVL5, ELOVL6, ELP4, EMID1, ENOX2, EPC2, EPRS1, EPS15, ERBIN, ERC2, ERI3, ESR1, ESRRB, ETFA, ETV6, EXOC4, EXOSC1, EXT1, EYA3,
FAF1, FAM13B, FAM168A, FAM178B, FAM193A, FAR1, FASTKD1, FAT1, FBXL2, FBXW11, FCHO2, FDPS, FER, FKBP15, FLNA, FLVCR1, FNDC3B, FOXJ3, FOXK2, FOXM1, FOXO3, FTO, FUBP1, FUS, FUT8,
GALM, GALNT5, GAPVD1, GARRE1, GATAD2B, GDA, GGA2, GNAQ, GNB1, GNGT1, GNPDA1, GPC5, GPR158, GPSM2, GRB10, GSE1, GTF2F2, GTF2IRD1, HADHA, HADHB, HBE1, HDAC8, HECTD4, HERC4, HLCS,
HNRNPLL, HOOK3, HS3ST3A1, HSPA5, HSPH1, IGF2BP3, IL6ST, ILF3, IMMP1L, IMMP2L, ING3, ITGB3BP, ITSN2, JPT1, KANSL1, KCNQ5, KDM2A, KDM5B, KHDRBS1, KHSRP, KIAA1328, KIF4A, KLHL22, KNL1, KNOP1,
KNTC1, KPNA4, KPNB1, KRI1, KRIT1, KRT19, LANCL1, LDLR, LIMA1, LMNB1, LNX1, LONP1, LRBA, LRCH3, LSM14A, LTBP4, MACF1, MAGI3, MAML2, MAML3, MAP3K14, MAP3K7, MAP7, MAPK8, MAPKAP1,
MBD5, MCCC1, MECR, MEIOB, MFSD2B, MKLN1, MMS22L, MRPS11, MRPS35, MTA3, MTDH, MTFR1, MTX2, MYB, MYO1D, NBAS, NCALD, NCAPG, NCK1, NDC1, NDC80, NDUFS1, NDUFS5, NEBL, NEDD4,
NFE2, NFE2L2, NFIA, NFYC, NIPAL3, NR6A1, NSD2, NSMAF, NSMCE2, NUP43, NUP98, OGDH, OGT, OPA3, OSBPL9, OTUD5, OTUD7B, P2RX1, PACRGL, PACSIN2, PARPBP, PCDH9, PCGF3, PCSK7, PDE4A,
PFKFB3, PHB1, PHC2, PHTF2, PJA2, PKM, PKN2, PKP4, PLEKHA4, PLEKHA5, PNISR, PPM1E, PPM1F, PPP2R5A, PPP3CA, PPP3CC, PREPL, PRKAA1, PRKAR1B, PRKAR2B, PRKCA, PRKRA, PRMT3, PRMT9, PSMA4,
PSMB1, PSMB2, PSMB3, PSMD7, PTCD3, PXDN, RAB11FIP1, RAB28, RAB3GAP1, RAB3GAP2, RAB6A, RABGAP1L, RABL6, RAP1B, RBL1, RBM23, RBMX, RC3H2, RCC2, RELN, RFX2, RHOH, RNF145, RNF157, RNF216,
RNF217, RORA, RPAP1, RPL12, RPL18A, RPL23A, RPRD1A, RPS19, RPS6, RPS6KA5, RPS6KC1, RPS7, RPTOR, RREB1, RUSC2, RUSF1, SAFB, SAMSN1, SCAI, SCFD2, SCN9A, SEH1L, SEL1L3, SEMA3A, SENP5,
SESN1, SHCBP1, SHLD2, SHPRH, SKI, SLC20A2, SLC25A21, SLC25A3, SLC3A2, SLC44A5, SLC7A11, SLF1, SMAD3, SMCHD1, SMG6, SMOC2, SMYD3, SNX6, SNX8, SPG11, SPPL3, SPTBN1, SPTBN2, SREBF2, SRP54,
SRP72, SRPK2, SRRM2, SRSF4, ST3GAL2, ST3GAL3, STAU2, STIL, STON2, STRN3, STXBP1, SUGP2, SUPT6H, SUSD1, SYAP1, TAC4, TAF1, TAF15, TAF1B, TAOK1, TBC1D23, TBL1XR1, TBPL1, TCERG1, TENT2,
TES, TESC, TESK2, TET1, TGOLN2, THADA, THOC1, THRAP3, TIAM2, TIMP1, TLK1, TMEM50B, TNFAIP8, TNPO3, TNRC18, TOM1L1, TRAPPC12, TRAPPC8, TRAPPC9, TRIM24, TRIM28, TRRAP, TTC21B, TTC27, TTF2,
TUT4, TYW1, UBAP2, UBE2D2, UBE4A, UBR4, UGGT2, URB1, URI1, USP15, USP32, USP33, USP48, VCPIP1, VMP1, VPS13A, VPS8, VTA1, VWA8, WARS1, WBP1L, WDR44, WDR62, WNK1, XRCC2,
XRCC4, YARS1, ZBTB5, ZC3H12C, ZC3H18, ZCCHC8, ZDHHC14, ZDHHC3, ZFAND3, ZFP36L2, ZMYM4, ZMYM5, ZNF148, ZNF175, ZNF207, ZNF212, ZNF280B, ZNF318, ZNF431, ZNF611, ZNF644, ZNF782, ZNF800, ZNF804B, ZZZ3

Gene set: K562 MEPREDNISONE 10NM 24H
